Set: AC-21-IE62_1uM
Species: Homo sapiens
Database: Harmonizome dataset NIBR DRUG-seq U2OS MoA Box Gene Expression Profiles
Description: Dose=1uM, Mitoguazone, Polyamine Biosynthesis Inhibitors;S-Adenosyl-L-methionine Decarboxylase Inhibitors targeting AMD1 (Novartis, 5351154)
Link: https://pubchem.ncbi.nlm.nih.gov/compound/5351154
Set type: drug perturbation
Association: gene-drug perturbation associations by differential expression of gene following drug perturbation
Measurement: gene expression by RNA-seq

Increased expression (19):
- MYL6 (myosin light chain 6)
- RPL37 (ribosomal protein L37)
- RPL32 (ribosomal protein L32)
- TMA7 (translation machinery associated 7 homolog)
- RPL31 (ribosomal protein L31)
- SERP1 (stress associated endoplasmic reticulum protein 1)
- CDPF1 (cysteine rich DPF motif domain containing 1)
- TIMM10 (translocase of inner mitochondrial membrane 10)
- RPL11 (ribosomal protein L11)
- POLR2G (RNA polymerase II subunit G)
- MRPL41 (mitochondrial ribosomal protein L41)
- ZNF593 (zinc finger protein 593)
- KRTAP2-3 (keratin associated protein 2-3)
- PAGE2B (PAGE family member 2B)
- S100A2 (S100 calcium binding protein A2)
- IL18 (interleukin 18)
- SLC25A37 (solute carrier family 25 member 37)
- PSMB3 (proteasome 20S subunit beta 3)
- MTLN (mitoregulin)

Decreased expression (8):
DHRS2 FADS2 OAZ2 PCYT2 SCD TPI1 MVD OAZ1
